Organism: Homo sapiens
Source: Enrichr library MCF7 Perturbations from GEO
Set type: genes differentially expressed in MCF7 cells after a perturbation
Resource: http://www.ncbi.nlm.nih.gov/geo/

Up-regulated or higher (196):
H3P6, RPL19, NDUFS5, RPS27A, SLC25A5, TUBA1A, OXA1L, NDUFB8, RPL27, IFT38, EIF3E, TECR, HACD4, FKBP3, NEDD8, SF3B4, RPS6, TRMT112, RACK1, APEX1, RPL6, KPNA2, S100P, RPL35, PSMB7,
SARNP, MTCH1, RPLP2, PTGES3, RPL23AP64, EFEMP1, PFDN5, SAE1, AKR1C2, RAB8A, RRAGA, SEC11A, RPA2, CAV1, RPSA, RPL12, NDUFAB1, ANXA2P1, TMEM258, RPL11, PARK7, EIF4A1, SOD1, RPL3, VMP1,
NACA4P, JTB, TALDO1, MSRB2, RPL31, ARPP19, GNAS, RPS28, RPS4X, ALPP, OAZ1, DYNLL1, ATP5PF, ACTG1, GABPB2, RALB, AMY1A, RPS12, EPAS1, PSME1, MDH2, RPS13, RPS10, RPL7, TPT1,
SEM1, MYL6, ENO1, EIF3H, RPL39, BTF3, ACTR2, RPP21, COXFA4, TPI1, UBA52, PFN1, PPIB, TXN, ANP32A, UBB, CIB1, CSRP1, POLR2G, TXNDC12, COX5B, NONO, ANP32B, RPS27, USP49,
PPA1, GGA1, KCNH6, ITIH5, SEC61G, EIF2A, ARMC10, RPL38, HSPB1, CSTB, NOP10, DAD1, S100A10, PABPN1, XTBD1, TOMM7, MCTS1, SNRPG, CYBA, FIS1, ISG15, COPB2, SUMO3, SLC25A39, FAU,
S100A16, RPL14, ATP5ME, PRICKLE4, SARAF, UQCRQ, TBCB, H1-0, DARS1, RPL35A, CENPB, NDUFA1, LDHA, ACTB, BASP1, SHISA5, MYH9, ATP5F1EP2, SSR4, RHOC, EEF1G, TBCA, EEF1D, GAL, RPL10A,
TUBA1C, FTH1P3, CHCHD2, CAP1, BANF1, ATP1B1, PCBP2, ATP5MF, MRPS21, RPS17, SNRPF, TNFRSF12A, RPL4, PRMT6, SEC61B, EEF1A1, RPS16, DNAJC8, RPL37A, CFL1, CALM2, PSMD6, ZNF549, NPC2, COX7C,
PPP1R14B, COX7A2, UQCRH, PRDX5, TGFBI, YWHAH, MYL12B, DNAJA1, SKA2, HSP90AA1, CENPN, SERF2, YY1, SQSTM1, MYL12A, RPS11, COX6B1, RPS15A, COA8, HNRNPA2B1, PRDX1

Down-regulated or lower (404):
ACTN1, ADAP1, ADRM1, AHCYL1, AIMP2, AIRE, AKR1D1, AKT1, ALDH9A1, ALDOA, ALKBH5, ALYREF, ANAPC13, ANAPC5, AP1S1, ARPC1A, ARPC3, ATP5F1B, ATP5F1C, ATP6AP2, ATP6V1F, ATP6V1G1, BAG3, BMP7, BOP1,
BSCL2, C12orf57, CA2, CALM1, CALM3, CAMK2N1, CARM1, CCDC6, CCND1, CCND3, CCNF, CCNI, CCR6, CCT2, CCT7, CD24, CD81, CDC37, CDKN1A, CDR2L, CEBPB, CELSR2, CEP19, CFAP418, CFAP74,
CHURC1, CIRBP, CKS1B, CLIC3, CLPTM1, CMBL, CNBP, CNOT11, COMMD3, COPS3, COPS5, COX4I1, COX5A, COX6C, COX7B, CPNE3, CRABP2, CRCP, CTSD, CUEDC1, CXXC5, CYB5B, DAPP1, DAZAP2, DBNDD1,
DCTN2, DDIT4, DDOST, DDX21, DDX39A, DDX3X, DDX5, DHCR7, DHX15, DNAJA3, DNAJB1, DNMT1, DPM1, ECH1, ECHS1, EDF1, EEF1A2, EEF2, EGLN2, EID2B, EIF3B, EIF3F, EIF4A2, EIF4A3, EIF4H,
EIF5A, ELF1, EMD, EPN1, EPRS1, ETF1, EVL, F2R, FAF2, FAM177A1, FASN, FBP1, FEN1, FKBP4, FKTN, FOXA1, FOXC1, GAPDH, GARS1, GATAD2A, GCN1, GDI2, GID8, GJC1, GLA,
GLG1, GLRX5, GLTP, GNA13, GNL3L, GPD1L, GPR137, GPX4, GSPT1, H2AC18, H2AC20, H2AJ, H4C3, HACD2, HCFC1, HDAC2, HEXB, HGS, HMG20B, HMGB2, HMGN2, HNRNPA1P10, HNRNPAB, HNRNPK, HPS6,
HSBP1, HSP90B1, HSPA8, HSPA9, HSPH1, IL10, IL18, ILF2, INF2, INIP, IST1, KDELR1, KHDRBS1, KLF9, KPNB1, KRT19, KRT8, KRT80, KYNU, LAIR1, LAMA5, LAMTOR1, LASP1, LILRB3, LMNB2,
LOC729603, LRRC74BNL, LSM1, LSM2, LSM7, LTBR, LXN, LY6E, MACROH2A1, MAL2, MANF, MAPK3, MAPRE1, MARCKSL1, MAT2A, MCM3, MCMDC2, METTL21A, MIF, MKRN1, MLPH, MMADHC, MRFAP1, MRPL36, MSH3,
MSRB1, MTPN, MTX2, NAP1L4, NBPF10, NBPF9, NCOA4, NDUFA13, NDUFA3, NDUFB10, NDUFB5, NDUFS3, NDUFS8, NET1, NFKB1, NHERF1, NIBAN2, NOL11, NOSIP, NT5C, NUCB1, NUP62, ORC6, PABPC4, PAPSS2,
PCBP1, PCCB, PCLAF, PCMT1, PDCD6, PDCD7, PDSS2, PDXK, PEDS1, PERP, PFKFB3, PGAM1, PGD, PGK1, PHLDA1, PIEZO1, PLSCR3, PNPO, PNPT1, POLE3, POLR2A, POLR2F, POLR2H, PPM1D, PPP1CC,
PPP6C, PRDX4, PRDX6, PRPF8, PRR13, PSAP, PSMA4, PSMA6, PSMB1, PSMB10, PSMB4, PSMB6, PSMC1, PSMC2, PSMD12, PSMD2, PSMD4, PTPRF, PTRH2, PUS1, RAB25, RAB40C, RAB5B, RAB7A, RABGAP1,
RBM14, RBM22, RBMX, RCC2, RHOBTB3, RN7SL1, RNASET2, ROCK2, ROMO1, RPA3, RPL13P5, RPL18, RPL18A, RPL22, RPL23, RPL24, RPL27A, RPL30, RPL41, RPL7L1, RPL8, RPLP1, RPS14, RPS15, RPS19,
RPS2, RPS21, RPS25, RPS26, RPS29, RPS3A, RPS6KB1, RPS6KB2, RRM1, RRP15, RRP36, RWDD1, S100A9, SBDS, SCRN1, SCYL1, SDF2L1, SDHB, SEPTIN9, SERPINA3, SHCBP1, SIVA1, SLC16A12, SLC25A10, SLC38A1,
SLC39A6, SLC44A2, SLC44A4, SLC75A1, SLC7A5P2, SMARCA4, SMIM14, SNAPC4, SPINT2, SPPL2A, SQLE, SRP9, SRRT, SRSF1, SS18L2, SSBP1, STC2, STIP1, STOML2, STRA13, STRN3, SVBP, TACO1, TCAF1, TCF25,
TFAP2C, TFF1, TFF3, TFRC, THEM6, THOC7, TM7SF2, TMBIM4, TMED10P1, TMED3, TMEM14B, TMEM179B, TMEM183A, TMEM183BP, TMEM205, TMEM256, TMEM267, TMEM59, TMEM64, TOMM40, TOP2A, TOR3A, TPD52L1, TRAPPC2L, TRMT5,
TSLIG3A, TSPAN13, TST, TUBA1B, TUBB, TUBB3, TUFM, UBE2E1, UBE2M, UBE3C, UGDH, ULK1, VAMP8, VDAC3, VGF, VPS29, WBP2, WDR6, XPNPEP3, YWHAB, ZMAT3, ZMPSTE24, ZNF217, ZNF428, ZNF652,
ZNF682, ZNF69, ZNF787, ZNHIT1

Gene set: 1 μg/ml DLL4-FC, 6 GSE36051 mcf7:429
Study: GSE36051
